Organism: Homo sapiens
Source: Enrichr library LINCS L1000 Chem Pert
Set type: genes differentially expressed after treatment with a drug or compound
Resource: https://clue.io/

Up-regulated or higher (112):
- ATXN10 (ataxin 10)
- CERS4 (ceramide synthase 4)
- CEACAM1 (CEA cell adhesion molecule 1)
- BIN3-IT1 (BIN3 intronic transcript 1)
- ADH5 (alcohol dehydrogenase 5 (class III), chi polypeptide)
- OPLAH (5-oxoprolinase, ATP-hydrolysing)
- BMP3 (bone morphogenetic protein 3)
- MVP (major vault protein)
- CCKAR (cholecystokinin A receptor)
- ADRB3 (adrenoceptor beta 3)
- CEP83 (centrosomal protein 83)
- ATP1A1 (ATPase Na+/K+ transporting subunit alpha 1)
- ESR1 (estrogen receptor 1)
- ALDH18A1 (aldehyde dehydrogenase 18 family member A1)
- WT1 (WT1 transcription factor)
- CD44 (CD44 molecule (IN blood group))
- AURKA (aurora kinase A)
- RETREG2 (reticulophagy regulator family member 2)
- CRBN (cereblon)
- RMC1 (regulator of MON1-CCZ1)
- ATP6V1E1 (ATPase H+ transporting V1 subunit E1)
- GUF1 (GTP binding elongation factor GUF1)
- BAG3 (BAG cochaperone 3)
- HDC (histidine decarboxylase)
- BMP7 (bone morphogenetic protein 7)
- EPS8 (EGFR pathway substrate 8, signaling adaptor)
- TCOF1 (treacle ribosome biogenesis factor 1)
- NR0B2 (nuclear receptor subfamily 0 group B member 2)
- ELAVL1 (ELAV like RNA binding protein 1)
- ASRGL1 (asparaginase and isoaspartyl peptidase 1)
- EMC7 (ER membrane protein complex subunit 7)
- ITGB4 (integrin subunit beta 4)
- APOE (apolipoprotein E)
- CASKIN2 (CASK interacting protein 2)
- TRIM13 (tripartite motif containing 13)
- CLN3 (CLN3 lysosomal/endosomal transmembrane protein, battenin)
- NALF2 (NALCN channel auxiliary factor 2)
- PMP22 (peripheral myelin protein 22)
- HBS1L (HBS1 like translational GTPase)
- CDADC1 (cytidine and dCMP deaminase domain containing 1)
- CDHR1 (cadherin related family member 1)
- BCKDK (branched chain keto acid dehydrogenase kinase)
- ZWILCH (zwilch kinetochore protein)
- RFNG (RFNG O-fucosylpeptide 3-beta-N-acetylglucosaminyltransferase)
- DDX28 (DEAD-box helicase 28)
- KLK3 (kallikrein related peptidase 3)
- IL13RA1 (interleukin 13 receptor subunit alpha 1)
- CLDN7 (claudin 7)
- TANC2 (tetratricopeptide repeat, ankyrin repeat and coiled-coil containing 2)
- DCAF11 (DDB1 and CUL4 associated factor 11)
- PMPCA (peptidase, mitochondrial processing subunit alpha)
- XPNPEP2 (X-prolyl aminopeptidase 2)
- LHCGR (luteinizing hormone/choriogonadotropin receptor)
- NRP1 (neuropilin 1)
- C6orf62 (chromosome 6 open reading frame 62)
- ERLIN1 (ER lipid raft associated 1)
- ZWINT (ZW10 interacting kinetochore protein)
- NR0B1 (nuclear receptor subfamily 0 group B member 1)
- DUT (deoxyuridine triphosphatase)
- ZNF821 (zinc finger protein 821)
- AGO2 (argonaute RISC catalytic component 2)
- ATG10 (autophagy related 10)
- PIN1 (peptidylprolyl cis/trans isomerase, NIMA-interacting 1)
- DNAH3 (dynein axonemal heavy chain 3)
- ANP32A (acidic nuclear phosphoprotein 32 family member A)
- TALDO1 (transaldolase 1)
- TBKBP1 (TBK1 binding protein 1)
- CD81 (CD81 molecule)
- GTF2H2B (general transcription factor IIH subunit 2B (pseudogene))
- ART1 (ADP-ribosyltransferase 1)
- EAF2 (ELL associated factor 2)
- ANKRD12 (ankyrin repeat domain 12)
- ADGRE5 (adhesion G protein-coupled receptor E5)
- NEU2 (neuraminidase 2)
- ARID5B (AT-rich interaction domain 5B)
- NPBWR2 (neuropeptides B and W receptor 2)
- AFF1 (ALF transcription elongation factor 1)
- CACNA1I (calcium voltage-gated channel subunit alpha1 I)
- MFSD1 (major facilitator superfamily domain containing 1)
- BCL10 (BCL10 immune signaling adaptor)
- CREB3L1 (cAMP responsive element binding protein 3 like 1)
- RAP1GAP (RAP1 GTPase activating protein)
- PHKB (phosphorylase kinase regulatory subunit beta)
- AKR1C3 (aldo-keto reductase family 1 member C3)
- ITCH (itchy E3 ubiquitin protein ligase)
- ST3GAL6 (ST3 beta-galactoside alpha-2,3-sialyltransferase 6)
- ITGB3 (integrin subunit beta 3)
- HAVCR1 (hepatitis A virus cellular receptor 1)
- CTNND1 (catenin delta 1)
- SYK (spleen associated tyrosine kinase)
- PNLIPRP2 (pancreatic lipase related protein 2 (gene/pseudogene))
- ARL4C (ARF like GTPase 4C)
- SNCA (synuclein alpha)
- RASGRF1 (Ras protein specific guanine nucleotide releasing factor 1)
- IFNGR1 (interferon gamma receptor 1)
- SLC25A46 (solute carrier family 25 member 46)
- INPP4B (inositol polyphosphate-4-phosphatase type II B)
- CCDC22 (CCC complex scaffolding subunit CCDC22)
- NR2F6 (nuclear receptor subfamily 2 group F member 6)
- HOXB9 (homeobox B9)
- ZSWIM1 (zinc finger SWIM-type containing 1)
- ATG9A (autophagy related 9A)
- CNOT6 (CCR4-NOT transcription complex subunit 6)
- BCR (BCR activator of RhoGEF and GTPase)
- OGFRL1 (opioid growth factor receptor like 1)
- DDB2 (damage specific DNA binding protein 2)
- ZNF83 (zinc finger protein 83)
- EP300 (EP300 lysine acetyltransferase)
- CFLAR (CASP8 and FADD like apoptosis regulator)
- RARB (retinoic acid receptor beta)
- CCHCR1 (coiled-coil alpha-helical rod protein 1)
- EPB41L3 (erythrocyte membrane protein band 4.1 like 3)

Down-regulated or lower (79):
- CENPC (centromere protein C)
- ZPBP (zona pellucida binding protein)
- ZNF79 (zinc finger protein 79)
- ZSCAN12 (zinc finger and SCAN domain containing 12)
- ITGA5 (integrin subunit alpha 5)
- ZZEF1 (zinc finger ZZ-type and EF-hand domain containing 1)
- SLC25A4 (solute carrier family 25 member 4)
- AGXT (alanine--glyoxylate aminotransferase)
- HTR3A (5-hydroxytryptamine receptor 3A)
- ALG12 (ALG12 alpha-1,6-mannosyltransferase)
- BTNL2 (butyrophilin like 2)
- ZNF783 (zinc finger protein 783)
- CAPN10 (calpain 10)
- ZSCAN16 (zinc finger and SCAN domain containing 16)
- ZNHIT3 (zinc finger HIT-type containing 3)
- QTGAL (queuosine-tRNA galactosyltransferase)
- ZNF10 (zinc finger protein 10)
- MBNL1 (muscleblind like splicing regulator 1)
- PRR16 (proline rich 16)
- EFCAB11 (EF-hand calcium binding domain 11)
- ZNHIT2 (zinc finger HIT-type containing 2)
- PMAIP1 (phorbol-12-myristate-13-acetate-induced protein 1)
- OXCT1 (3-oxoacid CoA-transferase 1)
- CAP2 (cyclase associated actin cytoskeleton regulatory protein 2)
- KIAA0509
- ARHGAP25 (Rho GTPase activating protein 25)
- ADK (adenosine kinase)
- GET1 (guided entry of tail-anchored proteins factor 1)
- DTX2 (deltex E3 ubiquitin ligase 2)
- PTPN21 (protein tyrosine phosphatase non-receptor type 21)
- EIF1AX (eukaryotic translation initiation factor 1A X-linked)
- IFNW1 (interferon omega 1)
- ITGB5 (integrin subunit beta 5)
- PYGL (glycogen phosphorylase L)
- ZMIZ1 (zinc finger MIZ-type containing 1)
- ECPAS (Ecm29 proteasome adaptor and scaffold)
- LIMCH1 (LIM and calponin homology domains 1)
- GPATCH3 (G-patch domain containing 3)
- ARL6IP4 (ARF like GTPase 6 interacting protein 4)
- CTTN (cortactin)
- POP4 (POP4 ribonuclease P/MRP subunit)
- BCAM (basal cell adhesion molecule (Lutheran blood group))
- EDRF1 (erythroid differentiation regulatory factor 1)
- BABAM2 (BRISC and BRCA1 A complex member 2)
- KCNF1 (potassium voltage-gated channel modifier subfamily F member 1)
- LAMC3 (laminin subunit gamma 3)
- TCERG1 (transcription elongation regulator 1)
- MTERF3 (mitochondrial transcription termination factor 3)
- ZNF787 (zinc finger protein 787)
- HMBS (hydroxymethylbilane synthase)
- TLR5 (toll like receptor 5)
- LGI2 (leucine rich repeat LGI family member 2)
- NPM1 (nucleophosmin 1)
- EML3 (EMAP like 3)
- NRG1 (neuregulin 1)
- OSM (oncostatin M)
- KRT6B (keratin 6B)
- RBMS1 (RNA binding motif single stranded interacting protein 1)
- AP3S2 (adaptor related protein complex 3 subunit sigma 2)
- CEP104 (centrosomal protein 104)
- LGR4 (leucine rich repeat containing G protein-coupled receptor 4)
- IFNA14 (interferon alpha 14)
- OTOF (otoferlin)
- MELK (maternal embryonic leucine zipper kinase)
- FNDC3A (fibronectin type III domain containing 3A)
- ZNHIT6 (zinc finger HIT-type containing 6)
- CCDC59 (coiled-coil domain containing 59)
- H2AC8 (H2A clustered histone 8)
- EPAS1 (endothelial PAS domain protein 1)
- CACNB1 (calcium voltage-gated channel auxiliary subunit beta 1)
- CLTB (clathrin light chain B)
- ITPR1 (inositol 1,4,5-trisphosphate receptor type 1)
- HFE (homeostatic iron regulator)
- ZYX (zyxin)
- CDK1 (cyclin dependent kinase 1)
- ATG12 (autophagy related 12)
- FOSL1 (FOS like 1, AP-1 transcription factor subunit)
- PNMA2 (PNMA family member 2)
- C11orf71 (chromosome 11 open reading frame 71)

Gene list: CPC006 EFO27 6H-bx-795-10.0
